Cell-essential genes in IPC-298
Homo sapiens, BioGRID ORCS

To identify gene hits at an FDR < 0.05, ORCS estimated FDRs for the CERES Avana dataset using customized gold-standard positive and negative sets of genes. The custom positive set included genes essential in at least 90% of cell lines in both the CERES Avana dataset (PMID:29083409) and the 10 lines included in Bertomeu et al. (PMID:29038160). The custom negative set included genes essential in zero cell lines from one of the two datasets and in <=10% of the other dataset.

Cells: IPC-298 (Melanoma Cell Line)
Setup: Timecourse, 21 Days
Phenotype: cell proliferation
Library: Avana (CRISPRn, knockout, Cas9)
Format: Pool, negative selection
Genes scored: 17670
Analysis: CERES
Hit criterion: Score.2 (FDR) < 0.05
Study: Meyers RM (2017), PMID 29083409

Hits (2151):
PSMB3, PSMA6, SMU1, CDC123, EIF2S1, PSMD14, PPWD1, SNRPD1, PSMA1, POLR3A, UTP4, RPL18, RAN, PSMA3, VCP, EEF2, PSMA2, CDK7, PAFAH1B1, TRMT112, YARS1, AIRIM, CCT3, RPL12, MYC,
PSMD7, GINS2, ETF1, PSMB5, DBR1, CHEK1, RPL37, WEE1, PHF5A, CCT4, POLR2L, LSM2, HNRNPK, SS18L2, RPL23, SNRPB, XAB2, INTS11, PDRG1, LUC7L3, SNRPF, ATP6V1B2, BUB3, POLR1C, RPS20,
PRPF19, GGPS1, TOP2A, SAE1, KPNB1, CLNS1A, CIAO1, SF3B4, PELP1, RPS11, YRDC, VPS25, DONSON, RPS16, TXNL4A, ANAPC11, RPL7, DYNLRB1, RPS6, MED30, DTYMK, PRPF8, PSMA4, RPL14, TARS1,
LTO1, POLR2E, TSR1, RRM2, SF3A2, SEC13, PFDN2, WDR18, RPL8, OSGEP, ABCE1, RUVBL2, ECT2, RPS17, MASTL, KIF11, AARS1, COPB2, MRPL21, PPP2R1A, NEDD8, CDC16, RPL27, RUVBL1, EIF2B3,
EIF3A, RPS29, GINS1, PCNA, MTBP, SNU13, RBM22, TUBB, NIP7, MTOR, DDX49, SNRPE, SARS1, ZMAT2, CDIPT, NEDD1, UTP15, ESPL1, COPG1, RPS13, RPL4, MAK16, WDR43, TRNT1, EIF3I,
EXOSC8, RNGTT, SF3A1, SF1, CDC45, UBTF, DPAGT1, TBC1D3C, CHAF1B, POLR2B, POLR2A, PWP2, LYRM4, RBM8A, RRM1, RABGGTB, RPL10A, MARS2, SSRP1, SYS1, ATP6V0C, GUK1, MED11, RPS9, PSMA5,
RABGGTA, CDK1, WDR82, SOD1, SNRNP200, RPL11, ANKLE2, ERH, PSMB6, PUF60, SRSF2, HSPA9, TRRAP, FAU, PRPF38A, POLR2I, MTREX, CPSF1, ELP6, DNAJC17, ALG11, PSMB2, GAPDH, ATP6V1F, AURKB,
NUDT21, RACK1, UBL5, POLR2J, RPP21, SNRPD2, YARS2, ATP2A2, EARS2, NSF, RCC1, CDC23, COPA, RPS15A, MED8, TXN, CCND1, RSL24D1, CDCA8, DUT, SDE2, UQCRC2, NCAPD3, DNM2, SRP54,
TIMM10, NOP2, RPA1, PRELID1, POLR3H, HARS1, CNOT3, ARL2, NOP58, CARS1, CYCS, RBBP5, CSE1L, DDX55, PRPF31, SNRNP25, LRR1, NOL10, MMS22L, DDB1, PSMB4, DDX54, NARS1, WBP11, EIF2B2,
PSMC3, FARSB, PSMG4, PRMT1, ELP5, SPC24, SMC2, POLR1A, IARS1, SNRPA1, SNRNP70, CYC1, CLTC, RPL5, DHX8, ATP1A1, POLD3, CSNK2B, POLR3F, THAP1, BRF2, RPL24, EIF3CL, BUD23, COPB1,
XPO1, CDC5L, PSMD4, U2AF1, RPL19, TAMM41, DAD1, SBNO1, SEC61A1, RPAIN, GPN1, POLR2D, TIMELESS, CCT2, SF3B3, TRAPPC3, ELP3, RACGAP1, RRP12, LARS2, INTS9, POLR3B, POLE, CHD4, NHLRC2,
RPL18A, SNAPC1, WDR75, RFC2, NDUFS5, GFM1, CIAO3, H3C15, MVK, BIRC5, PSMA7, TRAPPC1, MIS18A, ZPR1, PRELID3B, CENPN, GPN2, HARS2, NCAPG, SUPT16H, TRIAP1, QARS1, ISCU, NFS1, SNW1,
MCM7, NMD3, CDT1, NUP85, MCM2, CHMP4B, SUPT6H, ATP6V1A, MED4, MTPAP, EIF5, CPSF4, CHAF1A, SRSF3, DYNC1H1, EIF5A, MCM5, METTL16, RBM25, ECD, ALDOA, TCP1, RPL32, DDX56, FBL,
YJU2, LONP1, COPS3, CDC27, ATP6V1G1, CWC22, NOP56, POLR3K, IPO11, EIF4A3, PPP4C, NCAPH2, KARS1, NDUFA8, PSMD1, SLC39A7, NOL9, TONSL, RPL17, MRPL33, RFC3, ATP5F1B, NUP43, MRPL43, CTU2,
IMP4, TAF1C, RPS24, ILF2, RPL26, DYNC1I2, NUTF2, SACM1L, NPLOC4, TUBGCP2, ISY1, GSPT1, DHX37, CDK9, RPL9, GTPBP4, HYOU1, PRIM1, EIF1AD, PRPF6, COA7, SF3B5, PPP6C, RPS28, RPLP2,
BMS1, MED22, NLE1, PRC1, SMG6, SCD, ACTL6A, URB1, MRPL10, SSU72, TINF2, SEH1L, DTL, PES1, ALG1, USP36, PSMD13, PSMC5, FARS2, INCENP, LSM8, PGD, PDCD2, CHCHD4, BRD4,
SRP14, CRNKL1, TNPO3, MED17, GTF2B, SNRPG, TBCB, YKT6, INTS3, PSMD3, PMPCA, DDX10, TOP3A, IARS2, TARS2, RPL13, MRPL41, MED1, SF3B1, BUD31, DDX47, TAF6, RPL7A, NUP133, CTCF,
NELFB, POLG, BANF1, POP5, TSEN2, LSM7, EPRS1, WDR12, PHB1, ORC6, XRN1, NACA, KRR1, NUS1, RPS23, TTC27, CRCP, ATP6V0B, CCT8, PSMD11, DCTN5, FCF1, CCT6A, MED9, ZNF830,
TRAPPC11, SARS2, DSN1, COPS5, RPL27A, URM1, UQCRB, RPL31, PSMB7, TICRR, SUPT5H, DHDDS, TANGO6, MRPS6, DMAP1, GMPPB, WDR5, SFPQ, RRS1, CDC7, CHMP2A, DPH3, RAF1, RSL1D1, NCBP2,
KIF23, MOCS3, RTCB, RPS19, MTG2, NDUFS1, MVD, EMC3, CFAP298, SNAPC5, CRKL, MRPL16, CLP1, PGS1, COPS6, GTF2A2, WDR55, COPZ1, HSPA5, TAF5, NOL6, NCBP1, RPS14, RBM14, CENPK,
UBE2M, RPLP0, EFTUD2, GINS4, TTK, DHX33, SPOUT1, ANAPC2, RAC1, DARS2, EXOSC4, RPL15, GARS1, POLE2, RAD9A, NRBP1, RPP14, TUT1, DHFR, WARS1, FDPS, DARS1, ACTR1A, POLD1, NOC3L,
NAA15, EXOSC6, PTK2, CAPZB, CHMP6, POLR1B, CKAP5, PFN1, SUPV3L1, PAK1IP1, BYSL, NDUFB3, SNRPD3, ELL, YEATS4, NDOR1, USP5, ZNHIT2, NUP93, DHX15, RPS25, PMF1, EXOSC5, PABPN1, MIS12,
MRPS21, ELP1, ACTR2, RPS8, TUBGCP4, PSMC6, CCT5, PPP1R12A, RAE1, ILF3, RAD17, NRAS, COA6, MRPL57, PPP1R10, RPA3, MARS1, RPL23A, ALG2, PLK1, NAA50, MRPL49, NAT10, MRPS23, SYMPK,
CDC6, EIF2B1, ATP5ME, SMG1, ITGAV, TRAPPC4, HEATR1, PAM16, POLR2G, OIP5, TWNK, PYROXD1, BUB1B, NUP160, MCM4, WDR74, FDXR, HNRNPH1, MRPS25, NIFK, ZBTB11, UPF2, COPS4, SRBD1, NDC80,
SBDS, TYMS, IMP3, LSM6, MFAP1, PRPF4, SNRPC, NOP16, ELP2, HNRNPC, GTF2E1, CDC42, UTP20, GPN3, HSPD1, TTI1, CPSF2, MAGOH, TPX2, FERMT2, RPL35, SPC25, AFG2B, SAP30BP, SRSF1,
CCNH, MRPL23, SCAP, SHOC2, RPS27A, MPHOSPH10, BRIX1, XRCC6, VMA22, NUF2, CDC20, CCNA2, MMS19, METTL14, CNIH4, UBE2I, VPS28, LETM1, RBM39, RPS3, PPA1, ARMC7, LRPPRC, KTI12, MRPL20,
VIRMA, MRPS14, CHERP, SRSF7, XRN2, ATP5F1D, CENATAC, TOPBP1, RARS1, CPSF3, SNF8, NSA2, RPTOR, TOMM22, MRPS24, TFRC, TRAPPC8, PMVK, HSPE1, EXOSC2, ANAPC4, ALG14, MDN1, RPL38, BCS1L,
AFG3L2, RPAP1, KIF18A, HYPK, PHB2, TBC1D3H, MSTO1, MRPS16, TTC4, ARFRP1, POLR2C, PSMC1, TFB2M, CTNNBL1, DHPS, FOXD4, PPP2CA, SMN2, NAA20, RPL3, PSMD6, TAF2, AURKA, GEMIN5, PNPT1,
MAD2L1, WTAP, RPS15, GRWD1, ROMO1, SNAPC2, DR1, SEC61G, PLK4, POLR3C, RPL36, RCL1, NOP10, UBR4, VARS1, IPO7, TRAPPC5, MRPS12, COX7C, SMC6, IK, MIS18BP1, MCM6, MNAT1, SRP9,
TUBG1, GMPS, DDX42, PFDN6, NDUFA2, ATR, PPAN, RFC5, VMP1, INTS5, NCAPG2, PMPCB, PTPMT1, GNL2, CSTF1, CDAN1, EEF1A1, TELO2, TLN1, SNRNP35, COX4I1, TIMM44, RPS3A, RTF2, SSBP1,
ZCRB1, CINP, EIF4E, SASS6, RRN3, BANP, HINFP, GNB1L, THG1L, IPO9, SRP72, RPL37A, SPCS3, DNAJA3, HNRNPL, PRPF38B, MRPL38, PET117, LSM5, ZNF207, MRPL53, RMI1, RANGAP1, POLR2K, NSMCE1,
EP400, EIF4A1, MRPS11, PKM, SART3, SYF2, ARF4, MRPL17, CIAO2B, WDR77, NSUN4, SNRNP27, ARCN1, SMC3, U2AF2, TMA16, MRPL15, PDCD11, PRORP, GINS3, UPF1, NDUFS7, URI1, SNAPC3, SON,
NAE1, VHL, PKMYT1, NR2C2AP, EIF6, DDX23, DDX41, GTF2H4, EMC1, SAP18, CTDP1, RIOK1, RARS2, DNAJC9, MBTPS1, DNM1L, POLR2H, PCID2, ATP6V1C1, ARIH1, ZBTB35, MFN2, DDX24, ERCC2, HAUS5,
CEBPZ, ACTR6, INTS7, ISCA2, BORA, GEMIN6, PTPA, ACLY, TOMM20, MRPL18, RPS18, SENP6, PIK3C3, CDC73, RPP40, ELOB, NDUFA10, RNMT, UQCRC1, PSMB1, NUP98, EIF3D, EIF3G, VARS2, NVL,
QRSL1, NDUFB6, FNTB, EXOSC10, TUBGCP3, NDUFS8, UFD1, TAF8, DOHH, SUMO2, NELFCD, CTPS1, NSMCE3, MRPL47, POLRMT, POLA2, DAP3, NRDE2, PDAP1, KRI1, STRAP, IPO13, DCTN6, PSMD2, TOP1,
PPA2, HSD17B12, EIF3M, LARS1, PCBP1, SOX10, ATP1B3, SHQ1, DNAJC11, PAF1, SDHB, SMNDC1, AQR, CDC37, RNPC3, UBA2, SRFBP1, SLU7, NUP205, MRPL12, AHCTF1, PSMC4, FARSA, UTP23, MRPL28,
ESF1, NDUFA6, GRPEL1, PREB, POLD2, NXF1, EXOSC3, RPF2, MRPS27, TBCA, TMEM258, COX10, MRPS26, TRMT61A, EXOSC7, PCF11, NCAPH, NUP88, TOMM40, RPS7, PPP1R8, PLRG1, EEF1G, CUL1, PSMC2,
CENPW, DDX59, TPI1, ATP6V1D, DDOST, DDX51, WDR3, TFAM, ACIN1, NUBP2, MRGBP, POP1, TAF10, MRTO4, GEMIN4, GJA3, NDUFB10, U2SURP, RAD21, AARS2, MRPL45, NFYC, LTV1, PPP1R7, PSMG1,
COX6C, EIF2B5, KANSL3, TSPYL5, MRPS5, AP2M1, WDR70, NUP62, NOP53, FOXRED1, POLR3E, ELAC2, TAF7, HSPE1-MOB4, HMGCS1, INTS4, TRPM7, RPS5, PSMG2, MRPS7, RBM17, SRRM1, LSM4, RBBP6, MRPL39,
NUBP1, RMP64, SRP19, TUBA1B, COX15, UBA3, FXN, ZC3H18, EIF3E, DCTN4, KRABD5, NDUFC2, SRSF11, CACTIN, MED7, BRD2, NCKAP1, VRK1, TBL3, COPE, HNRNPM, PPIE, HJURP, PWP1, MRPL27,
TXNL4B, CMTR1, GTF3C6, MRPL55, GOSR2, SOD2, RCC1L, GLRX5, CIAPIN1, USP7, SYNCRIP, SF3A3, TIMM13, HAUS6, RRP1, MRPL32, TTF2, AP2S1, FAM25G, INTS8, SF3B2, PRPF3, NDUFB9, ACACA, TSEN54,
MED21, DDX6, SPRTN, TPR, MCM3, YAE1, PTCD3, CCNK, COQ4, EIF2B4, MYBBP1A, SOX9, SKIC8, GTF3A, UQCRH, DCTN3, PSMD12, SMC4, ZNF574, TERF2, METAP2, RPLP1, MED26, TIPIN, NDUFAF7,
EMC7, SLC25A3, ANAPC1, LSM3, CMPK1, AFG2A, NUP155, SEC62, ADSL, THAP11, VMA12, C1QBP, SCFD1, FASTKD5, WDHD1, GTF2H1, ATP6V1E1, TUBA1C, COPS8, RBMXL1, TRMT6, AAMP, PCBP2, TRMT5, DICER1,
METTL3, EIF3B, DIMT1, UTP6, RPL34, GTF2E2, NDE1, TRIT1, HAUS1, CSTF3, PRMT5, SLC7A6OS, URB2, TSG101, PGAM1, RPN1, SDAD1, FBXO5, NOC4L, NDUFAF1, GNL3, DDX1, NELFA, PCYT1A, KIN,
ST20-MTHFS, RBM19, RPL17-C18orf32, SDHC, DDX18, UTP3, RFC4, GTF3C4, VPS29, FASN, RBM48, RPRD1B, JAZF1, TARDBP, EBNA1BP2, PPP1R2, COG3, RBBP4, MED10, TBCC, RBBP8, ATP5F1E, PDPK1, VPS51, SUGT1,
SDHAF2, RPE, SETD1A, ZNHIT3, POLR1H, PI4KA, H2BC11, GPS1, RTRAF, STX18, MRPL14, AHCY, PARS2, GBF1, NDUFB7, RAD51, NDUFV2, UQCRQ, SRP68, GTF3C2, UQCC2, AK6, TIMM9, KAT8, SPDL1,
NAPA, ZNF559, ESS2, MRPL4, NDUFAF3, MED24, SGO1, GFM2, MRPS22, TBCD, RPS12, POTEG, AHCYL1, TSEN34, SLC35B1, LCMT1, SNUPN, SNAPC4, TPT1, SKP1, RPS21, POLR3D, ORC5, STRN, DBF4,
RPP30, ATRIP, VPS18, UMPS, PRKRA, HSCB, CNOT2, DOLK, MICOS10, MED18, THOC1, STX5, SCO1, PTPN23, HNRNPU, NAA35, RPL28, MRPS35, MRPL40, BRF1, NOB1, COX5B, PSMG3, RPN2, COASY,
VPS33A, RPAP2, NARS2, NDUFB8, ZC3H10, THOC7, CHGA, CDK11A, TTC1, TFB1M, ZSCAN20, TEX10, RPL6, LSG1, NUDC, HMGCR, ARPC4, EXOC3, BDP1, RFT1, GTF2A1, SRCAP, SURF6, RRP15, SF3B6,
PHAX, OGDH, MED6, NDUFA11, PDE4DIP, CCDC174, UTP18, FIP1L1, EWSR1, PPIL4, POLR1F, ANKRD20A2P, RPS2, IBA57, PDS5A, CHORDC1, ARPC3, GTF3C5, MRPS10, COX17, THOC3, SNIP1, ECSIT, METAP1, ALG1L1P,
WDR1, MED27, VPS13D, ATP5F1A, DIS3, TRUB2, PLA2G10, CRLS1, SPTSSA, WDR7, RNPS1, INTS1, NHP2, BCAR1, SEM1, RPA2, PSME1, USP39, MRPS2, LIAS, EIF5B, ORC4, ZC3H8, MED28, GPHRA,
PGM3, MAT2A, OSTC, YPEL5, MRM2, EMC4, GTF2H2C, DCTN2, NOL8, HSP90B1, ATP5MF, NDUFS2, NOL11, SLC4A7, CHCHD1, UBE2C, NOL7, COPS2, RTTN, NOP14, HDAC3, SSB, RPL30, EXOSC9, RIOK2,
C9orf78, ORC3, DNMT1, TSLIG3B, GFER, SLC25A26, THAP12, DHX36, ZMAT5, ZNF492, GALP, MRPL34, CCAR1, MRPL37, ARPC2, TTI2, SIN3A, VPS41, GATB, NFYB, CENPH, NAF1, MRPS9, CENPT, PAXBP1,
KANSL1, TMED7, MAEA, NSL1, EIF2S2, ACAD9, PPRC1, MED19, XPO5, THOC5, NDUFB2, CTU1, OR1J1, BRD8, USPL1, H2BC14, CEP152, NAA25, DDX20, MIPEP, NOL12, ADAT2, MED29, RPL36AL, KAT5,
DNLZ, MRPL13, MED20, SUPT4H1, DMAC1, ETFB, SNRNP40, MRPL3, ZCCHC9, ACTR10, DNAAF10, KNL1, AGAP6, SPCS2, POLG2, NOTCH2NLA, ICE1, SGF29, AQP7, UTP25, MRPL46, SMARCB1, MTERF3, MRPL54, EIF1,
ZMYND8, PPP1R15B, HSPA8, LENG8, YBX1, NRF1, TP53RK, CHMP5, KDM8, SART1, COQ7, POLR2F, NCAPD2, WNK1, TGS1, BAP1, EED, EIF3H, EIF3F, NUMA1, PRPF40A, POT1, BTF3, AKIRIN2, MRPL35,
RBM28, CSNK1A1, PPP1R11, MEN1, FMC1-LUC7L2, CARS2, TSFM, NUCB1, RGPD6, MRPL2, SRF, DDX21, ZWINT, CWC27, E4F1, SMG5, WDR26, EXOC5, ATP6V1H, PPP1CB, RIC1, NUP107, TICAM2, EIF4G1, DRAP1,
TUBA1A, TEDC1, DDX27, TPRKB, ZNF317, RPL7L1, COX5A, ACTR3, METTL1, MCM3AP, PELO, HIRA, MRPS18A, MAPK1, PDCD5, PPME1, RPS27, NSMCE2, SDHD, PPIL2, UBA52, DDX11, CWF19L2, DLD, WDR48,
NDUFS3, CPOX, ANAPC5, PPIA, EPN3, PPARGC1B, MRPS18B, NPM1, BUB1, WDR24, YTHDF2, FAF2, SMARCA5, MRPS34, ZNF236, PABPC1, ISCA1, GOLGA6A, ABCF1, COA5, GLE1, MRPS28, SINHCAF, 729574, FBXW11,
KIF14, VEZT, SURF1, PFDN1, MRPL9, PNN, NGDN, NUBPL, INTS2, LAMTOR3, TADA3, VPS35, NDUFAF8, SNRPA, ERAL1, INTS6, NUDCD3, RPIA, CENPP, DOT1L, CAD, H3C13, RPAP3, SAP130, HEATR3,
GABPB1, MRPL19, DNAJC8, NDUFV1, ANAPC10, CDCA5, CHMP7, COX11, GATC, SKP2, TIMMDC1, MRPL48, NBEAL1, ACTR8, NDUFC1, MRPS31, NOP9, HMGB1, GEMIN7, EMC6, MRPS17, USF2, ZNHIT6, CLSPN, OR4F4,
ZBTB17, SDHA, CAND1, MRPL36, OPA1, HSPA14, ZNG1B, KCMF1, PSMD8, SAMM50, ELMO2, POGZ, UBC, H2BC4, CTR9, ILK, ATP5F1C, TUBB8, RPUSD4, FTSJ3, NBPF3, HAUS4, RPP38, IRS2, IFITM3,
ISG20L2, MTG1, POLR1E, CENPC, TEN1, MYCBP, YJU2B, GTPBP10, MIOS, NDUFAF5, DHFR2, CCDC86, USP37, COX6B1, MRE11, CCT7, SEC63, UTP11, FH, TRMT10C, NDUFA9, SRPRA, SEC16A, TAF1B, CENPA,
C19orf53, ANKRD49, XRCC5, CAP1, ITGB7, CCDC59, PPY, SRSF6, PYM1, H2AC4, YY1, TUBGCP6, COA3, OR7A17, TIMM29, SEPHS2, UBXN4, ERCC3, ING3, COX19, PSD4, RBM42, DHX9, IFT70A, TEDC2,
SMG7, CDC40, LSM11, WDR33, COG1, BPTF, NBPF11, ELOA, BNIP1, ARGLU1, DDX46, MRPL51, UBR5, CFL1, HAMP, BCLAF1, RNF14, PIAS1, GGTLC2, RAD1, EIF3J, STT3A, ARID3A, MRPL42, LCE1C,
SUGP1, SDC1, TPP2, HGS, NUP54, ADAT3, LIPT1, GET3, MRPS30, COG2, RPF1, LURAP1L, TUBD1, MED23, PABIR1, DDX28, RBAK-RBAKDN, GET1, DCLRE1B, CCNB1, EPC2, CENPL, CUL2, PFAS, CDC26,
SPDYE1, POU5F1B, MRPS15, DPY30, MCMBP, BOP1, GTF2H3, PPM1E, ZNF133, UBAP1, CYFIP1, FAM86B1, CEP131, GOLGA8K, ATP5MG, EEF1E1, OR7A10, UQCRFS1, UBE2N, CNN2, RAD51C, PABPN1L, H2BC3, MRPL50, RPS10,
MYADM, RHOA, NUP153, DIDO1, TMED2, CYB5B, RAB7A, MRPL24, NPIPA1, KCNC3, DDI2, IMPDH2, KPNA6, TRAIP, NUCLEOLIN, CDK2, HUS1, EMC2, SMC5, EXOC2, PPP2R3C, VPS37A, RAD51D, KLC2, UQCC1,
RPSA, CEP192, NELFE, UBE2Z, ATP5PB, DHX16, ANAPC13, RRP7A, AASDHPPT, PIK3R4, UROD, MAU2, MED31, TRIM37, EXOSC1, H2BC6, ARHGEF7, PRKAR1A, ZFC3H1, SLC39A5, KRTAP5-7, DDX19B, TEAD1, RCOR1, HMGN2,
UNC45A, EEF2KMT, DET1, WWTR1, EXOC4, PLEKHG3, MAD2L2, MRPL11, H2AC13, NDUFB5, ZDHHC17, MRPL22, DDA1, ATXN10, GRSF1, LIMS1, NPAT, TUBGCP5, FURIN, CEP43, EFL1, ALYREF, PNKP, TAF4, JTB,
CDK4, CBLL1, ACTR1B, ZFP90, ZNG1C, ZNF676, DPH6, RNF4, GTF2F2, RMND5A, KRT17, UBE2L3, GTF2H2, LAMTOR1, SYT1, CNOT1, DDX19A, MANF, FSAF1, PTCD1, SAMD4A, LRRC37A3, NUP214, TOMM70, CNOT9,
SREBF1, RPL41, SGSM2, HCRTR1, VPS16, PDCD6IP, LARP1, PET100, MRPL44, ZNF254, H3-3A, METTL17, TXNRD1, RHOC, INTS14, STRIP1, HOXD13, TAF1A, OR5K2, TBC1D3B, TNNT1, SLC7A8, SCRT1, MAPRE1, ZW10,
STIL, TUBB1, WRAP53, BUD13, DCTN1, CAMLG, CHMP3, SRRM2, TAF1D, COX16, TMED8, FEN1, ABT1, YEATS2, MRM3, LSM10, RSRC2, PPAN-P2RY11, RTF1, PEX1, RNF20, UBE2G2, FNTA, ORC1, CTDNEP1,
VEZF1, KATNB1, SCAF1, IFITM2, NDUFB4, PRKCE, OR1E2, RPL29, RBFA, DLG1, MOG, ACHE, COG4, BRK1, PFDN5, OTOP1, NMT1, DYNLL1, CPAMD8, ATIC, TFIP11, TGFB1I1, TFDP1, H2AX, RUMY2,
AMD1, LSP1, H2AC20, NSRP1, LINC03124, NKAPD1, SKA3, INS, DPH1, TM2D1, ANLN, CPSF6, PSMF1, OR1J4, HECTD1, LAMTOR2, NOC2L, SMG8, RANBP2, PRDM10, EXOC8, CXXC1, PAICS, DDX5, CS,
COG7, EIF4G2, MRPL30, FZR1, POMP, NOLC1, CTC1, LARP4, BRAT1, HNRNPF, NPB, WDR36, COQ5, TEX2, INTS12, ARF1, LAMTOR4, RPL13A, TIMCC, WDR46, ZEB2, SRRT, EXOC1, SLC35G6, WARS2,
ZFP69B, GTF2F1, MALSU1, PPP1CA, CDYL, MINDY2, NAPG, KIF20A, ATL2, TMEM170B, RGPD2, RNF40, OR2T3, BTAF1, ACTR5, SMARCE1, LIN52, PRODH, H2AC12, GFPT1, EIF4B, TSLIG1, PRKRIP1, CHMP1A, KEAP1,
PTP4A1, SRSF10, ATP5PD, CHD8, CLTB, CKAP2L, PPP4R2, AGAP2, BCAS2, TBCE, GOLGA6L1, GLMN, PRAMEF6, CXCL14, MEAF6, NOPCHAP1, SETDB1, PPIH, KDSR, VPS39, CHTOP, COX18, TUBE1, FAM32A, KRT18,
SEPHS1, HAUS3, AGAP5, TRAPPC2L, AIP, GAK, CEP68, LRRC37B, MEPCE, RICTOR, BTBD9, CPNE7, MYO10, EIF5AL1, COG6, OR4S1, OR4N2, POP4, ZBTB4, TIMM23, OR8D1, DHX30, PTTG1, COP1, DDN,
MTERF4, PNISR, IYD, TADA2A, TUFM, ICMT, ZNF335, MRPS18C, SLC25A10, MITF, RRP9, OR51E1, RBM33, ZNF253, HEMK2, CFAP20, ARMC6, DPH5, TAF13, FNBP4, OST4, TAF12, DPY19L2, SARNP, HLA-C,
H2AC18, INO80, VPS72, PDHB, ANGEL1, C1D, TOP2B, HAUS8, CWC25, GOLGA6L6, WDR25, SEC61B, BAG2, MTRNR2L1, DMRTB1, CADM4, YME1L1, OR51I2, OR7D4, USP8, GADD45GIP1, PC, UBE2H, ATP6V0D1, ARHGAP1,
GTPBP8, TM2D3, TMED10, SLC25A19, PPAT, KLHL11, BRPF1, RNF25, DNTTIP2, ZNF728, AIDA, SSBP3, USH1G, RFK, FKBPL, CASC3, PSTK, EDAR, YTHDC1, KRTAP4-2, EXOC7, ERICH6B, KRT10, TMEM41B, MZT1,
USP6, TAF3, SPATA31A6, LIPT2, OR1D2, DMAC2, B4GALNT2, ANKRD17, WBP1L, MRPS33, DENR, FCHO2, DSCR4, RTEL1, KIF27, CNBP, SPTLC1, KIF22, NDC1, TMX2, NGLY1, CCDC159, ZNF367, NFYA, DGCR8,
CENPE, PDGFC, CCDC6, MED15, SRPRB, TIMM22, PGPEP1, EEFSEC, WDR59, OR2M3, NDUFA3, GNPNAT1, TMEM82, ELOVL1, GYS1, OSBP, ASH2L, MAX, ZFR, ACOT12, TIMP3, DHX38, RNASEH2A, CEBPA, RPL35A,
DPH2, FGF10, ASB4, CEP55, HOXB13, MTRNR2L8, BHMT2, CAPS, ATP5PF, AATF, SNRNP48, RIC8A, MICOS13, CD53, DERL2, SOX15, PRODH2, ARPC4-TTLL3, DNAJC5, CCND3, PNO1, DRG2, CCNL2, PGGT1B, ARRB1,
COX14, TBC1D28, NDUFAB1, TIPRL, TVP23C, VPS37C, ARHGAP27, OR6F1, MUCL3, SFSWAP, TRA2B, GOLGA8R, AGBL4, CDH5, CCDC12, SOX5, ERVW-1, MT1G, CENPS, MCRS1, H2AC6, ANAPC15, C1QTNF4, H2BC10, PUS1,
LURAP1
